Organism: Mus musculus
Source: Enrichr library Aging Perturbations from GEO
Set type: genes differentially expressed between older and younger samples
Resource: http://www.ncbi.nlm.nih.gov/geo/

Up-regulated or higher (314):
Abracl, Aco2, Acta1, Acta2, Actc1, Actn1, Actn3, Ahcyl1, Ahnak, AI506816, Ak1, Akap12, Akr1a1, Aldoa, Ankrd1, Ankrd2, Anxa1, Anxa2, Anxa3, Anxa5, Anxa6, Ap3d1, Ap3s1, App, Arf1,
Arf4, Arl1, Arpc2, Asns, Atp5f1a, Atp5f1d, Atp5if1, Atp6v0e, Basp1, BC031181, Bcat1, Bin1, Brk1, Bsg, Ca3, Calu, Capn2, Cavin2, Ccdc6, Ccnd3, Cd164, Cd24a, Cd63, Cd81, Cdc34,
Cdh15, Cdh2, Cdkn1a, Chchd10, Chrna1, Chrng, Cited2, Ckb, Clcn5, Cnih1, Cnn3, Cnot12, Col18a1, Col4a1, Col4a2, Copb2, Cops6, Cox5b, Cox6a1, Cox6c, Cox7a2, Cox7a2l, Crip1, Crlf1, Cs,
Csf1, Csnk1a1, Csrp1, Cst3, Cstb, Ctdsp2, Ctsb, Cxxc5, Dad1, Dctn2, Ddit3, Ddit4, Ddx21, Dmpk, Dstn, Dusp1, Eef2, Egr1, Eif4a2, Elob, Emp3, Eno1b, Erdr1x, Esd, Esyt1,
Etf1, Fggy, Fhl1, Fn1, Foxc2, Fstl1, Fth1, Ftl1-ps2, Fyn, Gabarap, Gadd45g, Gapdh, Ghitm, Gja1, Glce, Glipr2, Gm10126, Gm10221, Gm12693, Gm15772, GM20341, Gnai2, Gorasp2, Gpx4, Gsn,
Gstp1, H13, Hbs1l, Hk1, Hmga2, Hsp90b1, Hspa5, Hspa9, Hspb2, Ifi27, Igf2, Itgb1, Itm2b, Jund, Mpp1, Klf6, Lamp1, Laptm4a, Lats2, Ldha, Lgals3, Lima1, Lims1, Lmna, LOC100044627,
Lpl, Lrp1, Lrp10, Lsm7, Maged1, Map2k1, Marcks, Mela, Midn, Mmp14, Morf4l2, Pfn2, Mrpl52, Myadm, Mybph, Myh9, Myl1, Myl12b, Myl4, Myl9, Mylpf, Myog, Naca, Nars1, Ndfip1,
Ndufa2, Ndufa5, Ndufb7, Ndufb8, Ndufs3, Nes, Nfic, Nipsnap2, Nisch, Npc2, Oaz1-ps, P4ha1, Pcdhga10, Pcolce, Pcp2, Pdhb, Pdpn, Peg3, Pfkl, Pgam1, Pgk1, Phlda1, Phlda3, Pkm, Ppib,
Prl2c2, Prl2c3, Prnp, Prrc1, Prrc2a, Psat1, Psmd6, Psmd8, Ptges3, Lars1, Pttg1ip, Rab11a, Rab18, Rabac1, Rac1, Rcn2, Reep5, Retreg1, Rhob, Rnaset2a, Rnf11, Rpl10, Rpl10a, Rpl18, Rpl19,
Rpl22l1, Rpl27a-ps4, Rpl28, Rpl36, Rpl36a, Rpl37a, Rpl41, Rpl7, Rpl7a, Rplp1, Rps10, Rps24, Rps26, Rps27a, Rps27rt, Rps28, Rps3a1, Rrp1, Rtcb, S100a11, S100a4, Sar1a, Sars1, Sat1, Scn1b,
Sct, Sdc2, Sdc4, Sec24c, Sec31a, Sema3e, Septin9, Serinc1, Serinc3, Serpinb6a, Serpinf1, Serpinh1, Sf3a2, Sf3b5, Sft2d1, Sgta, Shisa5, Sidt2, Slc35b1, Slc39a7, Slc3a2, Slc6a6, Snx3, Sparc, Sprr1b,
Sptan1, Sqstm1, Ss18, Stbd1, Stx7, Sugt1, Tbrg1, Tgfb1i1, Timm13, Timm23, Timp1, Tle5, Tmed7, Tmem259, Tmem43, Tmsb4x, Tnnc1, Tnni1, Tnnt1, Tnnt2, Tob1, Tpi1, Tpm1, Tpt1, Tsc22d1,
Tspan31, Tuba1a, Tubb2a, Txnrd1, Ubc, Ubl5, Uqcr11, Uqcrc1, Uqcrh, Utp3, Vcl, Wls, Xpot, Zwint

Down-regulated or lower (286):
Cct6a, Slc25a5, Ruvbl2, Ubb, Rnps1, Hint1, Fkbp1a, Npm1, Cdt1, Erh, Sox11, Tmsb10, Ccne1, Prpf19, Sod1, C5ar1, Isyna1, Rbm17, Rcc2, Cenpv, Dhx9, Snrpa, Pdgfa, Ewsr1, Mapk6,
Otud4, Anapc5, Srrt, Alyref, Hnrnpd, Ehmt2, Arglu1, Rcc1, Cks2, Tiparp, Rpl23a, Zfp706, Tead2, Eif1, H2az1, Idh2, Tra2b, Hmgn2-ps1, Hnrnpa2b1, Ppm1g, Npnt, U2af2, Rps6, D17H6S56E-5, Nop10,
Srm, Hspd1, Stmn1, Prim1, Rplp0, Rbm3, Mdh2, Sprr2i, Myod1, Ccnb2, Rad21, ADSS, Arln, Slc25a4, Ssr3, LOC674800, Gar1, Hat1, Samm50, Gsk3a, Vasp, Ddah2, Cttn, Vdac3, Sumo3,
Tuba1c, Sfr1, Ctps1, H2ac6, Tk1, Errfi1, Rps3, Mcm4, Cdc20, Cdk2ap1, Ifitm3, Pcna, Ahcy, Dnmt1, Chrne, Sf3a3, Uqcr10, Arf5, Anln, LOC67527, Snrpg, Mdm4, Tomm5, Mycn, Rrm2,
Rps2, Mcm7, Gm7426, Bub3, Pttg1, Mcm2, Hmgb2, H2af-ps2, Hpcal1, Dok1, Arl2bp, Uba2, Cox7c, Magoh, Actg1, Pip4p2, Tceal9, Tyms, Tspo, Rbbp4, Nhp2, Ctsd, Ybx1, Mrpl13, Larp1,
Dnajc7, Eif2s1, Sema7a, Gal, Kcnn4, Lmo4, Ubqln1, Pfdn6, Mtch1, Ddx39b, Atp1a1, Ptgr1, Bckdk, Ctsl, Vars1, Strap, Mrpl34, Emg1, Dbi, Kif23, Tmem37, Actb, Ackr3, H3c11, Nono,
Rasa3, Mat2a, Hmgb3, Pabpc1, Hsp90ab1, Ak2, Fosl1, Anp32b, Tmed9, Hdgf, Itga3, Psma2, Txn1, Ppp1r14b, Msln, Psma5, Tssc4, Tsen34, Ranbp1, Hnrnpab, Myf5, Prdx6b, Hnrnpm, Alg3, Uhrf1,
Map2k3, Actg2, Llgl1, Ube2s, Ptma, Hmgn1, Fbl, H3f3b, Pcbp2, Dek, Tagln2, Snrpd2, Ran, Mest, Prdx6, Mcm3, Fkbp4, Trim27, Dctpp1, Calm1, Rgs16, Ankrd10, H3c2, Selenoh, Gm11847,
Cks1b, AU020206, U2af1, Erf, Cct4, Plp2, Fkbp3, Nutf2, Snu13, Cog6, Plk3, Usp1, Prdx4, Cbfb, Tubg1, Snrpb, Cyth2, Spp1, Col5a2, Zzz3, Myo1c, Rpa1, Ppia, 1810009A15Rik, Cnbp,
Mthfd2, Nop56, Ssrp1, Psma4, Trim28, Prdx1, Rbmxl1, Emp1, Nucleolin, Tubb5, Plk1, Marcksl1, Tmem119, H2az2, F2rl1, Aifm1, Cfl1, Srsf2, Rrm1, Psmd14, Psmd4, Dscaml1, Dynll1, Myef2, Rbbp7,
Efnb2, Psma3, Tuba1b, Srsf6, Hsp90aa1, Rpl6, Impdh2, Cdca7, Gps1, Hnrnph1, Klf5, Cdc6, Psmd7, Ezh2, Git1, Ckap2, Cox17, Eef1a1, Mcm5, Smarcc1, Gm10845, Rps27, Psmb7, Lig1, Plaur,
GM19286, Pdia6, Polr2f, Id2, Gm11353, Spats2, Pdia3, Eif4a3, Clic1, BC094435, Stoml2

Set: Mouse primary myoblast progenitor (MP) cells 8 months vs 23 months GDS1079 aging:91
Study: GDS1079
